Organism: Homo sapiens
Source: Enrichr library LINCS L1000 Chem Pert
Set type: genes differentially expressed after treatment with a drug or compound
Resource: https://clue.io/

Up-regulated or higher (73):
- CCL18 (C-C motif chemokine ligand 18)
- DDIT4 (DNA damage inducible transcript 4)
- CCL17 (C-C motif chemokine ligand 17)
- LSM14A (LSM14A mRNA processing body assembly factor)
- AMDHD2 (amidohydrolase domain containing 2)
- KBTBD2 (kelch repeat and BTB domain containing 2)
- PAK6 (p21 (RAC1) activated kinase 6)
- CYLD (CYLD lysine 63 deubiquitinase)
- SMYD3 (SET and MYND domain containing 3)
- ATF7IP (activating transcription factor 7 interacting protein)
- ACKR4 (atypical chemokine receptor 4)
- SORBS3 (sorbin and SH3 domain containing 3)
- ASMT (acetylserotonin O-methyltransferase)
- LAMA5 (laminin subunit alpha 5)
- ZWINT (ZW10 interacting kinetochore protein)
- CD163 (CD163 molecule)
- APOE (apolipoprotein E)
- DNAI2 (dynein axonemal intermediate chain 2)
- ISOC1 (isochorismatase domain containing 1)
- HLA-DRA (major histocompatibility complex, class II, DR alpha)
- GOLGA2 (golgin A2)
- ADAM28 (ADAM metallopeptidase domain 28)
- GPR161 (G protein-coupled receptor 161)
- CALM1 (calmodulin 1)
- ANK2 (ankyrin 2)
- RAB11B (RAB11B, member RAS oncogene family)
- ZNF586 (zinc finger protein 586)
- ATP11B (ATPase phospholipid transporting 11B (putative))
- CASP6 (caspase 6)
- HLA-F-AS1 (HLA-F antisense RNA 1)
- MNAT1 (MNAT1 component of CDK activating kinase)
- GAR1 (GAR1 ribonucleoprotein)
- DICER1 (dicer 1, ribonuclease III)
- BTG3 (BTG anti-proliferation factor 3)
- CCDC144A (coiled-coil domain containing 144A)
- ABL1 (ABL proto-oncogene 1, non-receptor tyrosine kinase)
- APMAP (adipocyte plasma membrane associated protein)
- TRAPPC6A (trafficking protein particle complex subunit 6A)
- REX1BD (required for excision 1-B domain containing)
- ATP2B2 (ATPase plasma membrane Ca2+ transporting 2)
- CELF3 (CUGBP Elav-like family member 3)
- DYNLL1 (dynein light chain LC8-type 1)
- ICAM1 (intercellular adhesion molecule 1)
- CD6 (CD6 molecule)
- TRAPPC11 (trafficking protein particle complex subunit 11)
- ARIH2 (ariadne RBR E3 ubiquitin protein ligase 2)
- APEH (acylaminoacyl-peptide hydrolase)
- GOSR1 (golgi SNAP receptor complex member 1)
- CDC14B (cell division cycle 14B)
- CENPM (centromere protein M)
- SLC25A14 (solute carrier family 25 member 14)
- PTPN12 (protein tyrosine phosphatase non-receptor type 12)
- ARID5B (AT-rich interaction domain 5B)
- CLCNKB (chloride voltage-gated channel Kb)
- ESR1 (estrogen receptor 1)
- BLK (BLK proto-oncogene, Src family tyrosine kinase)
- PLS1 (plastin 1)
- DPM2 (dolichyl-phosphate mannosyltransferase subunit 2, regulatory)
- APBB2 (amyloid beta precursor protein binding family B member 2)
- SOX11 (SRY-box transcription factor 11)
- DHX9 (DExH-box helicase 9)
- COPE (coat protein complex I subunit epsilon)
- PTK2B (protein tyrosine kinase 2 beta)
- ADRA1A (adrenoceptor alpha 1A)
- ARHGAP25 (Rho GTPase activating protein 25)
- STMN1 (stathmin 1)
- FRZB (frizzled related protein)
- ZWILCH (zwilch kinetochore protein)
- AURKA (aurora kinase A)
- ATP2C1 (ATPase secretory pathway Ca2+ transporting 1)
- LAMC3 (laminin subunit gamma 3)
- PNKP (polynucleotide kinase 3'-phosphatase)
- FAM131B (family with sequence similarity 131 member B)

Down-regulated or lower (52):
ACRV1 AKR1C1 AKT1 AP1S1 APOOL ARHGAP15 ATP6V0E1 BABAM1 BAIAP3 BEX4 CCDC30 CEP135 CPNE6 CPOX CREBL2 CTNNA1 CTTN DDAH1 EIF1 EPS8L2 FTSJ1 GFPT1 GM2A H2AC16 HSPA1L
IFNGR1 IFRD1 IL12A ITGBL1 KDELR2 KIF22 KIF3B KRT4 LHX1 LIN7A MAPRE3 MARF1 MVB12B NPR2 PLEKHH3 PSMG1 RASA3 RBM6 REEP5 RPN2 RRP8 SEC63 SMNDC1 SPTAN1 TCEA2
TGFBR2 TSLIG2

Gene list: CPC014 VCAP 6H-dexamethasone-10.0
